SH3D19
Homo sapiens, Harmonizome dataset CM4AI KOLF21J CRISPRi Gene Perturbation Atlas

SH3 domain containing 19. This gene encodes a multiple SH3 domain-containing protein, which interacts with other proteins, such as EBP and members of ADAM family, via the SH3 domains. This protein may be involved in suppression of Ras-induced cellular transformation and Ras-mediated activation of ELK1 by EBP, and regulation of ADAM proteins in the signaling of EGFR-ligand shedding. Alternatively spliced transcript variants encoding different isoforms have been found for this gene. [provided by RefSeq, Aug 2011] (NCBI Entrez Gene Database, 152503)

Set type: gene perturbation
Association: gene-gene perturbation associations by differential expression of gene A following perturbation of gene B
Measurement: gene expression by RNA-seq

Increased expression (258):
LRRC36, AANAT, TNNC1, ACTA2, FIMP1, SULT1C4, CD160, PTGER1, STAP1, PCDH12, SEC14L3, ARHGAP36, SCN10A, PRR15L, FNDC9, CCDC17, CD53, ANGPTL3, LOC112694756, HBA2, ASCL1, SPMIP10, TSPAN19, CORO6, CPLANE2,
H3C13, GSTT2, DNAH8, C21orf140, THEMIS, NMUR2, TDO2, RASA4B, EPPIN, DCAF4L1, SKOR2, SERPINA12, SLC46A2, IL22RA2, PRICKLE4, WNT3A, TNFRSF6B, OR51L1, ITIH2, OR2AG1, UCP3, NCCRP1, HBM, CCDC38, TAL2,
C8orf74, TAS2R19, SPHK1, LCN12, HMX1, PRAMEF20, POSTN, GYS2, KCNMB1, LRG1, MSC, ATOH1, ACKR5, FYB1, NECTIN4, ERVW-1, ZNF726, GPR35, SIM1, FRG2C, PDC, TMPRSS3, PLPP4, VXN, DUSP29,
CSNK2A2IP, NOTCH2NLC, NHERF4, DEFB109B, CIMAP1D, CTXND1, CALHM4, GLYATL1B, CPHXL, FCMR, XKR3, TSPAN8, PCDHA8, ACTL10, CBY2, ACR, SLFN11, CCKAR, SLC6A18, NYAP2, NPPB, RHOXF2, PTPRC, NXPE1, KL,
LRRC73, C1QTNF9, MYH13, OR9H1, ZIC4, CBLN3, FCER2, TNFRSF14, IZUMO3, NR4A3, RPA4, CTRB1, BCO1, MS4A8, ISL2, CYP26B1, SLC22A24, THBD, PLA1A, KLK15, C16orf78, SLC6A17, KLF1, LRCOL1, NPPA,
GFI1B, BRDT, TCEA3, SLC13A5, CST1, POF1B, ANKRD63, PRDM9, SLC31A2, SLC38A8, CLEC4A, MYLK2, DEFB135, SERPINB7, LAMB3, SMPD1, SLC36A2, FOXS1, CTSW, GPR61, SCNN1D, EPGN, SST, ZNF843, RELN,
SIRPG, SAMD5, C8G, CTXN2, ITGB3, GSDMA, NPAS4, MC5R, PATE1, ICAM4, RGR, PLGLB1, NUTM2B, KIF12, SOX30, ADGRF1, SLITRK6, MMP12, PF4V1, TGM6, THEM5, RTN4RL1, APOL3, TMIGD2, LPAR5,
EMCN, ACRBP, OR3A1, CCDC83, WFDC13, GALP, CD33, VPREB3, NEUROD4, PRSS55, OR1B1, RAB3IL1, SBK2, PLEKHN1, GLDN, DNAAF3, C1QL3, MRPS23, IL1RAPL2, SKA2, SMIM47, H4C1, SNX9, GPA33, HASPIN,
MUSTN1, DNAH10, PMP2, GPX7, OCRL, CCDC191, IDS, KIAA0040, BDH1, USP25, GPC6, EPN1, DLG2, MOSPD1, SELENOK, LIME1, TLR5, FAM186B, RAB9B, EHD2, LGALS8, NSMAF, SACK1D, BORCS7, OXR1,
ERCC6, OXCT1, ECD, MAK, SPIN2B, FOXM1, ROBO3, AFAP1L2, DAAM2, GMFB, VPS33B, MISFA, LIFR, CDH18, SF3A3, TCF7L1, UBALD2, RBM42, MALRD1, ARL8B, RGMA, CGREF1, ADH4, THOC2, TMEM11,
ETS2, NOTCH2, ZNG1A, E4F1, VASH1, ZNG1C, DRAM1, CCAR2

Decreased expression (109):
- CFD (complement factor D)
- ADAMTSL4 (ADAMTS like 4)
- SH3D19 (SH3 domain containing 19)
- SKIDA1 (SKI/DACH domain containing 1)
- STKLD1 (serine/threonine kinase like domain containing 1)
- CLDN1 (claudin 1)
- SERAC1 (serine active site containing 1)
- LARP1B (La ribonucleoprotein 1B)
- ELF1 (E74 like ETS transcription factor 1)
- SLU7 (spliceosome associated SLU7)
- ALAS1 (5'-aminolevulinate synthase 1)
- CHRND (cholinergic receptor nicotinic delta subunit)
- ETNPPL (ethanolamine-phosphate phospho-lyase)
- HHEX (hematopoietically expressed homeobox)
- ARHGDIB (Rho GDP dissociation inhibitor beta)
- ERICH6B (glutamate rich 6B)
- CCDC152 (coiled-coil domain containing 152)
- ERAP2 (endoplasmic reticulum aminopeptidase 2)
- GAD1 (glutamate decarboxylase 1)
- NPIPA2 (nuclear pore complex interacting protein family member A2)
- TPH1 (tryptophan hydroxylase 1)
- F7 (coagulation factor VII)
- SLC39A4 (solute carrier family 39 member 4)
- PAX5 (paired box 5)
- DUSP10 (dual specificity phosphatase 10)
- NACAD (NAC alpha domain containing)
- LTBP2 (latent transforming growth factor beta binding protein 2)
- LRRK2 (leucine rich repeat kinase 2)
- TMEM196 (transmembrane protein 196)
- POM121L2 (POM121 transmembrane nucleoporin like 2)
- ADCY4 (adenylate cyclase 4)
- AHNAK2 (AHNAK nucleoprotein 2)
- DNAI7 (dynein axonemal intermediate chain 7)
- FKBP1C (FKBP prolyl isomerase family member 1C)
- ADRA2A (adrenoceptor alpha 2A)
- BHLHA15 (basic helix-loop-helix family member a15)
- GOLGA8N (golgin A8 family member N)
- CATSPERT (catsper channel auxiliary subunit tau)
- FNDC11 (fibronectin type III domain containing 11)
- REP15 (RAB15 effector protein)
- CCDC183 (coiled-coil domain containing 183)
- HCK (HCK proto-oncogene, Src family tyrosine kinase)
- ERVFRD-1 (endogenous retrovirus group FRD member 1, envelope)
- SLC9A6 (solute carrier family 9 member A6)
- CFAP52 (cilia and flagella associated protein 52)
- TUBA4B (tubulin alpha 4b)
- IMPG2 (interphotoreceptor matrix proteoglycan 2)
- RASL11A (RAS like family 11 member A)
- IMPG1 (interphotoreceptor matrix proteoglycan 1)
- SIGLEC15 (sialic acid binding Ig like lectin 15)
- TRPM6 (transient receptor potential cation channel subfamily M member 6)
- STAMBP (STAM binding protein)
- TMEM184A (transmembrane protein 184A)
- HSPA12B (heat shock protein family A (Hsp70) member 12B)
- INPP5F (inositol polyphosphate-5-phosphatase F)
- THUMPD1 (THUMP domain 1 NAT10 acetyltransferase adaptor)
- PEBP4 (phosphatidylethanolamine binding protein 4)
- CDK6 (cyclin dependent kinase 6)
- IQCC (IQ motif containing C)
- CDHR1 (cadherin related family member 1)
- HMBS (hydroxymethylbilane synthase)
- PSMD12 (proteasome 26S subunit, non-ATPase 12)
- MBIP (MAP3K12 binding inhibitory protein 1)
- FUNDC1 (FUN14 domain containing 1)
- PIP4K2B (phosphatidylinositol-5-phosphate 4-kinase type 2 beta)
- PPP1R26 (protein phosphatase 1 regulatory subunit 26)
- SMC1B (structural maintenance of chromosomes 1B)
- COX6B2 (cytochrome c oxidase subunit 6B2)
- ERVMER34-1 (endogenous retrovirus group MER34 member 1, envelope)
- CCDC69 (coiled-coil domain containing 69)
- GLO1 (glyoxalase I)
- DOCK11 (dedicator of cytokinesis 11)
- ZNF687 (zinc finger protein 687)
- SLCO2A1 (solute carrier organic anion transporter family member 2A1)
- UPK1A (uroplakin 1A)
- ATP12A (ATPase H+/K+ transporting non-gastric alpha2 subunit)
- XYLT2 (xylosyltransferase 2)
- EFCAB8 (EF-hand calcium binding domain 8)
- PRSS50 (serine protease 50)
- ZNF143 (zinc finger protein 143)
- NTHL1 (nth like DNA glycosylase 1)
- PARP9 (poly(ADP-ribose) polymerase family member 9)
- MCRIP2 (MAPK regulated corepressor interacting protein 2)
- RALGAPB (Ral GTPase activating protein non-catalytic subunit beta)
- CAMSAP1 (calmodulin regulated spectrin associated protein 1)
- CUL4B (cullin 4B)
- NLGN3 (neuroligin 3)
- TTC17 (tetratricopeptide repeat domain 17)
- TP53I11 (tumor protein p53 inducible protein 11)
- LDHD (lactate dehydrogenase D)
- TENM1 (teneurin transmembrane protein 1)
- FIP1L1 (factor interacting with PAPOLA and CPSF1)
- SRSF2 (serine and arginine rich splicing factor 2)
- MMP11 (matrix metallopeptidase 11)
- ACAP2 (ArfGAP with coiled-coil, ankyrin repeat and PH domains 2)
- MAGED1 (MAGE family member D1)
- PYCARD (PYD and CARD domain containing)
- RUFY2 (RUN and FYVE domain containing 2)
- DNPEP (aspartyl aminopeptidase)
- TSPYL5 (TSPY like 5)
- ZBTB40 (zinc finger and BTB domain containing 40)
- GRINA (glutamate ionotropic receptor NMDA type subunit associated protein 1)
- EIF4H (eukaryotic translation initiation factor 4H)
- CDC23 (cell division cycle 23)
- TMTC2 (transmembrane O-mannosyltransferase targeting cadherins 2)
- TRPC4AP (transient receptor potential cation channel subfamily C member 4 associated protein)
- ATP6V1E1 (ATPase H+ transporting V1 subunit E1)
- NKAIN2 (sodium/potassium transporting ATPase interacting 2)
- EXOG (exo/endonuclease G)
